Gene list: CPC018 PHH 24H-aristolochic acid-10.0
Species: Homo sapiens
Database: Enrichr library LINCS L1000 Chem Pert
Set type: genes differentially expressed after treatment with a drug or compound
Resource: https://clue.io/

Up-regulated or higher (40):
- HEBP1 (heme binding protein 1)
- PTPRC (protein tyrosine phosphatase receptor type C)
- ID3 (inhibitor of DNA binding 3)
- RALB (RAS like proto-oncogene B)
- ATF2 (activating transcription factor 2)
- BCKDHB (branched chain keto acid dehydrogenase E1 subunit beta)
- OGFRL1 (opioid growth factor receptor like 1)
- ID4 (inhibitor of DNA binding 4)
- MBD1 (methyl-CpG binding domain protein 1)
- ADCY9 (adenylate cyclase 9)
- H2BC8 (H2B clustered histone 8)
- CNOT4 (CCR4-NOT transcription complex subunit 4)
- BAHCC1 (BAH domain and coiled-coil containing 1)
- GK2 (glycerol kinase 2)
- KHK (ketohexokinase)
- LOC440434
- LIMCH1 (LIM and calponin homology domains 1)
- ADSL (adenylosuccinate lyase)
- CCDC81 (coiled-coil domain containing 81)
- ACBD3 (acyl-CoA binding domain containing 3)
- HLF (HLF transcription factor, PAR bZIP family member)
- MOG (myelin oligodendrocyte glycoprotein)
- LRFN4 (leucine rich repeat and fibronectin type III domain containing 4)
- HLTF (helicase like transcription factor)
- HDGFL3 (HDGF like 3)
- BAP1 (BRCA1 associated deubiquitinase 1)
- ARHGDIA (Rho GDP dissociation inhibitor alpha)
- PRDX2 (peroxiredoxin 2)
- PYY (peptide YY)
- PNMA2 (PNMA family member 2)
- TAX1BP1 (Tax1 binding protein 1)
- HAB1
- APBB2 (amyloid beta precursor protein binding family B member 2)
- FZD9 (frizzled class receptor 9)
- DDB2 (damage specific DNA binding protein 2)
- P2RY13 (purinergic receptor P2Y13)
- BAZ2A (bromodomain adjacent to zinc finger domain 2A)
- PUS7L (pseudouridine synthase 7 like)
- NRG1 (neuregulin 1)
- ILF2 (interleukin enhancer binding factor 2)

Down-regulated or lower (58):
- AHSP (alpha hemoglobin stabilizing protein)
- AKR1C3 (aldo-keto reductase family 1 member C3)
- AKTIP (AKT interacting protein)
- ALPP (alkaline phosphatase, placental)
- ANKRD12 (ankyrin repeat domain 12)
- APOE (apolipoprotein E)
- ASGR1 (asialoglycoprotein receptor 1)
- BMAL1 (basic helix-loop-helix ARNT like 1)
- BUB1 (BUB1 mitotic checkpoint serine/threonine kinase)
- C14orf93 (chromosome 14 open reading frame 93)
- C6orf62 (chromosome 6 open reading frame 62)
- CACNB1 (calcium voltage-gated channel auxiliary subunit beta 1)
- CACYBP (calcyclin binding protein)
- CASKIN2 (CASK interacting protein 2)
- CASP2 (caspase 2)
- CCL5 (C-C motif chemokine ligand 5)
- CD81 (CD81 molecule)
- CD84 (CD84 molecule)
- CDK1 (cyclin dependent kinase 1)
- CDK19 (cyclin dependent kinase 19)
- CLN3 (CLN3 lysosomal/endosomal transmembrane protein, battenin)
- CLTB (clathrin light chain B)
- COMT (catechol-O-methyltransferase)
- CRISP1 (cysteine rich secretory protein 1)
- CSTF1 (cleavage stimulation factor subunit 1)
- CTF1 (cardiotrophin 1)
- DCK (deoxycytidine kinase)
- DHRS2 (dehydrogenase/reductase 2)
- DRAP1 (DR1 associated protein 1)
- E2F4 (E2F transcription factor 4)
- EGR1 (early growth response 1)
- EP300 (EP300 lysine acetyltransferase)
- FGFR3 (fibroblast growth factor receptor 3)
- GNG5 (G protein subunit gamma 5)
- GYG2 (glycogenin 2)
- HHEX (hematopoietically expressed homeobox)
- HMOX2 (heme oxygenase 2)
- JADE2 (jade family PHD finger 2)
- LDLR (low density lipoprotein receptor)
- NALF2 (NALCN channel auxiliary factor 2)
- NFIL3 (nuclear factor, interleukin 3 regulated)
- NR0B1 (nuclear receptor subfamily 0 group B member 1)
- PLS1 (plastin 1)
- PRB1 (proline rich protein BstNI subfamily 1)
- PSMC6 (proteasome 26S subunit, ATPase 6)
- PSORS1C2 (psoriasis susceptibility 1 candidate 2)
- PTK2B (protein tyrosine kinase 2 beta)
- PTPN21 (protein tyrosine phosphatase non-receptor type 21)
- REEP4 (receptor accessory protein 4)
- RETREG2 (reticulophagy regulator family member 2)
- RNH1 (ribonuclease/angiogenin inhibitor 1)
- RRP1B (ribosomal RNA processing 1B)
- RRP8 (ribosomal RNA processing 8)
- SGF29 (SAGA complex associated factor 29)
- SMNDC1 (survival motor neuron domain containing 1)
- SOX11 (SRY-box transcription factor 11)
- SYNGR3 (synaptogyrin 3)
- USP14 (ubiquitin specific peptidase 14)
